Organism: Homo sapiens
Source: Enrichr library LINCS L1000 Chem Pert Consensus Sigs
Set type: genes differentially expressed after treatment with a drug or compound
Resource: https://maayanlab.cloud/sigcom-lincs/#/Download

Up-regulated or higher (246):
KCNJ15, YWHAE, TPM4, PTHLH, LAMB3, ADORA2B, TOX3, STX1A, HMGA2, CLCA2, ITPRID2, CXCL8, NME4, LPP, DNAJC12, DCBLD2, LRRFIP1, TRIB3, SLC2A10, ITGA3, MLPH, HNRNPL, SLC39A6, MMP9, CBR3,
CST6, DUSP4, RNF144A, SPRY4, MBNL2, JCHAIN, ABCC3, CD44, ITGB6, ASAP2, LGALS3BP, POLD4, GALNT6, CCNI, ZMYND8, CKAP4, NIPSNAP1, FN1, TMEM184B, ACADVL, TTC3, CAP1, COL9A3, CDH3, MET,
FADS2, CHD9, TGFA, EGR3, SSR3, ANO1, ANPEP, SOX9, CCL20, ITGA2, DSP, ASPM, FGD6, LIF, KDELR2, EPHB2, HMGA1, NT5E, GNB1, PSD3, PDIA5, MICAL2, GNAS, VEGFA, MMP1,
INHBA, ACTN1, TSPAN1, LY75, LGALS1, EGR1, RAB38, S100A7, AXL, CXCL1, KDELR3, PHLDA1, BHLHE40, NRP1, ALDH1A3, TMC6, AMPD3, SERPINE2, COX7A1, KIF14, OLFM4, ACOX2, CAPG, TUBA1A, COL6A1,
EREG, CTSB, MDK, LAMA3, NES, PDLIM4, STK39, SLC16A4, PPP1CB, MCAM, EIF5A, LAMB1, ADAM19, VCL, CAMK2N1, ITGAV, SERPINE1, PIP, PLAU, IL1B, TPBG, RAC2, S100A2, IGF2BP2, FAM120A,
AREG, CLMN, PBX3, HGSNAT, HPCAL1, CSNK1E, CALML3, TPM2, ARHGEF40, TCF7, FHL2, CALU, DNM1L, ACSL3, ARMCX2, CEP170, ALDH1A2, PLIN2, LXN, ANGPTL4, NET1, COL4A6, NRIP1, FXYD5, DEGS1,
ITGB5, RASA1, FAM3C, CXCL6, TFF1, GLIPR1, SPOCK1, G0S2, B4GALT6, CENPF, ANXA6, PCK1, RRBP1, CAPZB, TGFBI, FRYL, TNC, TGFB1, TSPAN13, AFF1, KYNU, TFPI2, PHLDA2, CSGALNACT1, COCH,
QPCT, ELK3, SMTN, DCT, MMD, CDCP1, LIMA1, PMEPA1, PLAUR, SPP1, KCNN4, RUFY2, ITGA5, SFRP1, ZNF586, ATRX, ST6GALNAC2, WDTC1, PLEK2, KRT18, LTF, LSP1, ERGIC2, ZNF43, UCHL1,
PAK1, PLAT, CDA, CA12, DUSP6, SCGB2A2, GNAI2, GALE, PLOD2, PYCARD, TRIB2, ZNF91, ASPH, DCLK1, IL1A, P3H4, SH3BGRL3, ADD3, MSRA, PCOLCE2, IL4R, ARPC1B, FOSL1, ANXA3, CXCL5,
FSCN1, STC1, DHRS3, LOXL2, CS, RAB31, CDR2, MAGED1, CARD10, CASP2, TRAF5, FAM114A1, S100A4, SMARCA1, IFNGR2, IER3, ITPR1, CD151, LAMC2, MLLT11, VEGFC

Down-regulated or lower (246):
BCAS2, PLLP, CCL19, AOPEP, PPP1R3C, CBS, CLEC2B, TENT5C, ISL1, CD69, UFM1, COG2, DNAJB4, MRPL46, MFAP4, PMP22, RAD51C, CRIPT, VNN1, P3H2, C7, IFI27, NIP7, GADD45B, SMARCD3,
IGHMBP2, RCHY1, BAG3, LUM, ECM2, ADRB2, AASDHPPT, LAP3, ODC1, RGS1, NFIL3, IFIT5, MYBPC1, RGS2, MAGOH, RPP40, EDN1, ATP6V1D, SLPI, ALDH1A1, LMO4, MT3, CHCHD7, LAMA2, CIAPIN1,
APOC1, HPSE, SLC25A38, IGF1, IFIT3, EVI2A, DDX39A, CLIC5, STC2, C1QA, HOXC6, SFTPD, DNAJB1, GAS1, TMEM126B, NDUFAF4, TRIM37, EMX2, ASPN, SHQ1, SFRP4, NUPR1, SLC1A3, HSD17B6, SCPEP1,
MATN2, SUPT4H1, PTGDS, PRPH, HERC5, ATF3, GLUL, SFTPA2, OSER1, SFTPB, WT1, FAM107A, ABCG2, TOB1, GJA1, GBA3, NXN, CDKN2C, PRELP, SLC3A2, FAM13B, GYG1, NLGN4X, DMD, CREG1,
IFNG, SFTPC, GPNMB, GCH1, ID2, MUC16, CD163, NPL, PLAAT4, TFRC, PODXL, RRAGD, VCPKMT, TRIM29, GBP1, DCN, FBLN1, PTGER4, PGC, MAFB, CHAC1, OSR2, OLFML3, PLS3, DNAJC15,
VSIG4, CITED2, ANGPT1, GNPDA1, CYB5R1, HOPX, SAXO6, C4BPA, SAMD4A, PPM1D, WWC1, PPP2R2B, STIMATE, MFAP5, RPS5, ABHD4, MECOM, PRR15L, ISG15, ABLIM1, BIRC3, ZBTB16, SAR1B, ITM2A, PRODH,
PSAT1, TNNC1, REG1A, IRS2, TAF1D, CDC42EP3, BLVRB, SMPDL3A, RGS13, RBM34, HERC6, NSL1, MUC1, TARP, CYP4B1, MYRF, PLK2, SERPING1, RRP15, ABCA3, FOLR1, PIK3C2B, RASGRP1, HSPB8, HPGD,
LIPA, ZNF410, JAM2, SESN1, NEBL, GULP1, NECTIN3, AEN, GTPBP8, AQP4, MTUS1, CLU, NOTCH1, PRKAG2, IFIT1, DLC1, MAMLD1, TMOD1, CGRRF1, RRS1, TM4SF4, TSPAN12, C1R, KLK10, C3,
C1S, PIR, GZMB, CRY1, SIGLEC1, MEIS1, MYBL1, ARL4A, CTH, UTP14A, PPP1R15A, AQP1, ZW10, C1QB, FCN3, CAPN1, TXNL4B, ID4, TMEM100, PLAAT3, TIMM10, TIMM8B, EXOSC8, DAPK1, SLC7A1,
MOSPD1, EIF5, GTF2B, PELI1, FDXR, CXCL10, ANOS1, SPINK1, TRAPPC2L, MSLN, AQP3, PTS, DBI, TSC22D3, GATA6, HMOX1, IFI44, RGCC, TRIAP1, MX2, GMPR

Set: Hydroxyprogesterone-Caproate
